28d CMP
Rattus norvegicus, Enrichr library TG GATES 2020

Set type: genes differentially expressed in rat or human cells and tissues after a compound
Resource: https://toxico.nibiohn.go.jp/english/

Genes (254):
Hexb, Atp2b2, Atf5, Slc46a1, Ddx10, Pex11a, Nbn, Mgst2, Mtmr7, Nutf2, Gclm, Lrp5, C1qb, Adh4, Dusp7, Polg, Sult2b1, Hyal3, Adh7, Slc22a5, Ilf3, Cavin3, Snap29, Decr2, Inhbe,
Hmgcl, RT1-Da, Slc9d1, Ctla2a, Cybb, Jam3, Sectm1b, Peli2, Rmdn2, Mgat4b, Nim1k, Apoa4, Lect2, Chic1, Lrp3, Tmem260, Ech1, Nipal2, Ccl6, Slc43a1, Ugt2b34l1, Ephx1, Rnls, Slco1a4, Spink1,
Epb41l5, Ephx2, Etfdh, AKR7A5, Otub2, Slc39a4, Tstd3, Slc10a2, Csrp1, Fgl1, Ppp1r15b, Lin7a, Serpina7, Ctss, Decr1, Prxl2b, Dmgdh, Xpnpep2, Gla, Slc60a2a, Gsta3, Atp5if1, Rpl18a, Aldh1a1, Mcrip2,
Akr7a3, Lonp2, Dhdds, Dact2, Txnrd1, Lrrc8c, Gnat3, Tent5c, Ehhadh, Dhrs4, LOC100912041, Igg-2a, Rtn4rl2, Cyp27b1, Hsdl2, Cyp2j4, Acsf2, Acaa2, Rtn4, LOC100912093, Bmf, Flii, Frmpd4, Lgmn, Fcf1,
G0s2, Fzd4, LOC100912167, LOC501038, Gpr108, LOC684841, Bcl6b, Gulo, Cadm1, Pla2g4a, Bhlhe40, Dap, Adam22, Acad11, Poteml2, Sppl2a, NUDT10, Palmd, Hes6, Slc25a10, Psmb8, Icoslg, Slc16a13, Ca1, Rab11fip5,
Axl, Inmt, Neu2, Epcam, Agxt2, Pip4p2, Ccnd1, Zfp385a, Anxa7, Slc25a25, Igll2, RT1-S3, Aig1, Igtp, Cd74, Mme, Rin2, Fndc4, Prkcb, Avpr1a, Adora1, Ugt2b1, Slc6a9, Kxd1, Fasn,
Cyp4a8, Cyp4a3, LOC134484068, Id2, Sbspon, Pld4, Gclc, Egr1, Raph1, Retsat, Spin2b, Anxa3, Cd46, C1qc, Pdgfrb, Popdc2, Rab30, Apol7a, Cav2, Pilra, Slco1b2, Fgfr3, Fbxo33, Stac3, Tnfsf13,
Lox, Hibch, Acot3, Cmtm6, Trim2, Adgre1, Acot1, Enpp2, Tcirg1, Alas2, Hbb-b1, Enc1, Coq10a, Vnn1, Extl1, Gcdh, Igfbp3, Itgal, Rpp21, Psmb9, Srd5a1, Fcgr3a, Pklr, Clca2, Adig,
Srgn, Smim1, Cyp4a1, Acot4, Ppp1r14a, Cxcl12, Gas6, Mdh1, Abhd2, Clec4a3, Rbm39, Aif1, Vwa8, Acat1, Gabra1, Ctsz, Acaca, Adamts5, Zfp770, Ltc4s, Acot2, Cyfip2, Glyatl2, Eci1, Clec4f,
Htatip2, Dab1, Fgl2, Tkfc, Aldh1b1, Crybg2, Tmem14c, Tfec, Crat, Epha2, Cpt2, Prss32, Cd5l, Cyp2t1, Pdzph1, Agtr1a, Ano7, Crot, Csf1r, H1f0, Fyb1, Pkp4, Lilra5, Zfp422, Oaf,
Hadhb, Skil, Cyp3a9, Plp1
